# theophylline

Organism: Homo sapiens
Source: DSigDB
Evidence: expression signature from Connectivity Map microarrays

Down in PC3 cells (7):
- ARHGDIA (Rho GDP dissociation inhibitor alpha)
- CALR (calreticulin)
- DMP1 (dentin matrix acidic phosphoprotein 1)
- JUP (junction plakoglobin)
- KRT17 (keratin 17)
- SORBS3 (sorbin and SH3 domain containing 3)
- YWHAE (tyrosine 3-monooxygenase/tryptophan 5-monooxygenase activation protein epsilon)

Up in PC3 cells (5):
- GAD1 (glutamate decarboxylase 1)
- PGK1 (phosphoglycerate kinase 1)
- ENO1 (enolase 1)
- ANOS1 (anosmin 1)
- ZNF112 (zinc finger protein 112)
